Set: WAY-100635
Species: Homo sapiens
Database: Enrichr library LINCS L1000 Chem Pert Consensus Sigs
Set type: genes differentially expressed after treatment with a drug or compound
Resource: https://maayanlab.cloud/sigcom-lincs/#/Download

Up-regulated or higher (247):
A2M, ADGRG2, ADH1B, ADORA2B, AHNAK2, AKAP13, AKR1B10, AKR1C2, AKR7A2, ALCAM, ALDH1A1, ALDH3A1, AOPEP, AP5M1, APOD, AQP3, ARPP19, BEX1, C1QA, C1QB, C3, CALD1, CAVIN1, CCDC170, CCL19,
CCL2, CCL21, CCN1, CCN2, CCNB1, CD163, CD44, CD58, CD59, CD79A, CDH2, CDK1, CEACAM5, CFAP20, CFI, CHN1, CKS2, CLDN8, CLIC5, CNIH1, COL2A1, COLEC12, CP, CRK, CRKL,
CTSH, CXCL14, CYFIP1, CYP1B1, CYP4B1, DCAF6, DCTPP1, DEXI, DSG3, DUSP1, EAPP, EIF4G1, EMP1, ENO2, EPAS1, EPB41L1, ERBB2, FAM162A, FGFBP1, FOLR1, FOLR2, FOXD1, FOXG1, FXYD5, GCLM,
GGH, GHR, GLS, GNA14, GNAS, GPI, GPNMB, GRWD1, GSN, HEPH, HMGCS1, HMGCS2, HOPX, HOXA11, HOXC4, HOXC6, HOXD11, HPGD, HSPD1, HSPE1, ID1, ID3, IFT25, IGFBP2, ITGA6,
KCNS3, KHDRBS3, KMO, KRT6A, L1CAM, LAMC2, LAPTM4B, LMO3, LRRC23, LRRC40, LTBP2, LY6D, MAB21L2, MAGEA12, MAGEA3, MAGEA6, MAOA, MATN2, MBD2, MEIS1, MFAP5, MGP, MLF1, MMP7, MRPL40,
MS4A4A, MSLN, NDUFV2, NEFM, NETO2, NFATC3, NFKB2, NIP7, NPAT, NPDC1, NQO1, NUP85, NUSAP1, OGFOD1, PARVA, PCNA, PCP4, PDE2A, PDGFD, PERP, PIGR, PIK3CA, PIR, PKM, PLPP1,
PODXL, POLR2K, PPP2R2B, PRAME, PRC1, PRELP, PRG2, PRKX, PSMC3, PSMC6, PTDSS1, PTMS, PTPRZ1, PUF60, RAB3A, RAI14, RAMP1, RASA1, RBM3, RDX, REEP1, RNASE1, RNASET2, RPS6KA3, RRM2,
RTN1, RUBCNL, S100A7, S100B, S100P, SCARA3, SCG5, SCGB1A1, SDC2, SEL1L3, SEMA3C, SERPINB5, SETBP1, SFN, SFTPA2, SFTPB, SFTPD, SLC12A2, SLC1A3, SLC39A8, SLC6A6, SLC75A1, SLCO2B1, SLPI, SMAD2,
SMAGP, SMC1A, SNAP29, SPAG6, SPINK1, SPINK5, SPON1, SPRR1B, SQLE, STAP1, SUMO3, SV2C, SWAP70, SYBU, TAC1, TGFBI, TGFBR2, THAP7, TIMM9, TMED3, TMEM231, TMEM47, TNFRSF12A, TNFRSF21, TOMM34,
TPGS2, TPPP3, TRIM14, TRIM29, TRIP13, TSPAN1, TSPAN6, TSPAN7, TSPAN8, TSPYL5, TUBB, TXNDC9, UBE2S, UBQLN2, UGT2B15, UPK1B, USP7, VASP, VCAM1, VSIG4, WDR77, WSB2

Down-regulated or lower (245):
ABCA8, ABHD17A, ACAT2, ACO1, ADA, ADA2, ADAMTS5, ADD3, ADGRL2, ALAS2, ALDH2, ALDH6A1, ANGPTL2, ANP32E, ANPEP, AOC1, ARG2, ARGLU1, ARL4A, ARMCX2, ATXN1, AZGP1, BBX, BDH2, BPGM,
BTG2, CA2, CALML3, CCL4, CCNG2, CD46, CD9, CDA, CDC25B, CDK11A, CDK5RAP3, CEACAM1, CEBPD, CEMIP2, CFD, CHAC1, CHI3L1, CHST12, CHST15, CLGN, COL15A1, COL6A2, CPSF1, CRISPLD2, CSAD,
CSF3R, CTH, CXCL1, CXCL8, CXCL9, CYBA, CYP3A4, DCXR, DDIT3, DEFB1, DEPP1, DFFA, DFFB, DNAJA3, DNMT1, DUSP22, ECHDC2, ECHDC3, EDF1, EFHD1, EIF1AY, EIF4EBP2, FAM117A, FASN, FBP1,
FGR, FKBP11, FST, FZD5, G0S2, GALNT6, GAS6, GATA3, GBP2, GFRA1, GMPR, GPC4, GPM6B, GPX3, GPX7, GREB1, GSTM3, GULP1, HBB, HBD, HK3, HLA-DPB1, HOXA1, HPRT1, HSPA5,
IFITM1, IFRD1, IL13RA2, IRF1, IRF7, ISCU, KAZN, KDM5D, KLK11, KRT19, KRT23, LAMA5, LAMP2, LCN2, LEPROT, LGR4, LMCD1, LPIN1, LSM5, LTA4H, LUM, LYST, MAN1A2, MAP7, MICAL2,
MKKS, MKNK2, MLH3, MLPH, MMP3, MPHOSPH8, MRPL57, MRPS10, MRPS16, MTA1, MXI1, MYB, MYO1F, N4BP2L2, NAV2, NBPF10, NEK3, NID2, NINL, NMRK1, NOTCH2NLA, OAT, PAGE4, PAK1IP1, PAK6,
PARP8, PCMTD2, PCTP, PDGFRA, PDZK1, PDZK1IP1, PGF, PIP4K2A, PLAAT4, PLAUR, PLBD1, PLIN2, PLPP3, PNISR, POPDC3, POSTN, PPFIBP2, PPM1H, PPP1R7, PPP3CB, PRDX2, PROM1, PRR11, PSAP, PSMB9,
PSMD4, PSTPIP2, PTP4A2, PTPRE, PTX3, PWWP3A, RAP1GAP2, RASGRP1, REG1A, REG1B, REG3A, RERE, RFNG, RIN2, RIPK2, RSRP1, S100A12, S100A8, S100A9, SAT1, SCGB2A2, SCUBE2, SERPINA1, SERPINA3, SERPINB1,
SHTN1, SLC14A1, SLC46A3, SLC4A1, SLC5A6, SLC7A7, SMARCD2, SORT1, SPINT2, STC1, STC2, SUSD6, TALDO1, TAP1, TARBP1, TAX1BP1, TBPL1, TBX3, TENT5C, TFDP2, TFF1, TFPI2, TFRC, TKTL1, TMBIM6,
TMC5, TMX4, TNFAIP2, TNFRSF25, TPCN1, TRPS1, TST, TTC39A, TUT7, TYMP, UBR4, UCHL1, VAMP3, VNN1, VPS28, WIPI2, YY1AP1, ZBTB18, ZMYM2, ZNF721
